# MGS167 Rat hindlimb disuse atrophy v untreated PMID 12844509

Organism: Rattus norvegicus
Source: Enrichr library SysMyo Muscle Gene Sets
Set type: genes differentially expressed in disease samples or models against controls
Resource: http://sys-myo.rhcloud.com/

Up-regulated or higher (193):
Abcc1, Acly, Aco1, Acsl4, Acsl6, Acvr2b, Adipor2, Agtpbp1, Ahnak, Ak3, Aldh1a1, Aldh2, Aldh6a1, Aldoa, Ampd1, Apex1, Apoe, Aqp4, Atp1a2, Bckdha, Bid, C1d, Cacng1, Camk2g, Cast,
CCBL1MAPKAPK3, Cd1d1, Cd24, Cd59b, Cd74, Cdkn1a, Cdo1, Cept1, Ces1d, Cirbp, Cish, Cited2, Clcn1, Clk3, Cntn2, Cp, Creg1, Cst3, Ctsc, Ctsd, Ctsl, Cyb5b, Cyp27a1, Ulk2, Ddx39b,
Ddx42, Ddx46, Deaf1, Dgcr6, Dlg1, E9PSV0, Eef2k, Efemp1, Eif4ebp1, Eno3, Fbp2, Fcgrt, Fgf7, Fggy, Fst, G0s2, Gabbr1, Gadd45a, Ghr, GNAS3, Gpam, Gpd2, Grb14, Grk2, Gsta1,
Gstm1, Gstm2, Gstm5, Gstm7, Hivep2, Hk2, Idh1, Ier3, Igfbp3, Igfbp5, Il15, Ivns1abp, Jak2, Jun, Jup, Kcnj12, Kctd15, Kdm3a, Klf10, Klf9, Klk1, Ldha, Lig4, Lypla1, Map1lc3b,
Map3k1, Map3k3, MARCH8PFKFB1, Masp1, Mbp, Med25, Mpst, Myh2, Myl11, Mylk2, Myoc, Myod1, Nap1l1, Nedd4, Nfia, Nln, Oat, Oplah, Orai1, P3IP1, Pc, Pcsk6, Pde2a, Pdk2, Pdp1,
Pex2, Pfkm, Pgm1, Phkg1, Pkn1, Pla2g2a, PLCD1VEZF1, Plcd4, Pnn, Pnrc1, PPAP2BFAAA, Ppdpf, Ppil2, Prb1, Psma4, Psmb4, Psmc2, Psmc3, Psmc4, Psmc5, Psmd1, Psmd2, Ptger3, Pvalb, Pygm,
Rab11b, Rbp4, Ginm1, RT1-Ba, RT1-Db1, S100a1, Sart1, Scd, Serinc3, SI1L1, Slc12a2, Slc16a3, Slc30a2, Slc37a4, Slc4a2, Sncg, Socs2, Spock2, Srsf5, Stat5b, Stk25, Sv2b, Tcp11l2, Tep1, Tex261,
Thrsp, Tle1, Tle4, Tmem53, Tmod1, Tnk2, Tnnc2, Tnni2, Tnnt3, Tpcn1, Tpm1, Tspan8, Tst, Txnip, Txnl1, Ubc, Ucp3, Wipf3

Study: PMID:12844509
